# MRPL3

Organism: Homo sapiens
Source: CM4AI KOLF21J CRISPRi Gene Perturbation Atlas, Harmonizome

Up-regulated genes (260):
GALNT15 SLC25A38 PTGS1 ADGRG3 RABEP1 SPAM1 SPMAP2L PGR ASPG BSX WHAMM PATE2 CARMIL3 HLA-DMB CATIP MVP OVOL1 ARSG TGS1 ABCC12 CHAD UPK3B EFCAB11 POC1A SNTN
LRRIQ3 SPMIP11 MAPK15 TRPV2 HROB SOX30 BEAN1 ISX STX3 DOK2 ANKRD30B CYP2A13 TPPP3 OCM FHIT LMNTD1 HRH1 GPR150 GALP AQP4 ACP4 MOS C3orf49 ALX4 PADI4
DYNC2I1 MYOCOS ZNF264 AQP7 CIMIP5 DNAAF19 MSC TDRD1 CA9 GPR75 C9orf43 PRPH2 TRIM66 RIPK1 H3-7 RBM17 FOXC2 ZNF750 SP100 KCNMB1 SPRN CDH3 TMPRSS11D WWC3 APOD
ADAM20 CD2AP ARFGAP1 SPDYE6 P2RY13 COBL EMP1 PAX7 RASD1 ZNF266 KHDC3L RPL12 NPAS1 KLHDC8B EBI3 ABCB11 KRT15 TKTL1 CNTF RFXAP HCN4 C9orf57 PSAT1 CD5 COXFA4L2
LOX KLRK1 WSCD1 EPB41L5 MTTP WDR31 TMEM212 WNT3A PTPRB FGR H4C6 AKR1B15 UHMK1 LHCGR DOK7 C13orf46 B3GNT6 COL11A2 DNAAF10 LGALS14 OSBPL2 ZMYND10 CLEC5A GIPC3 KISS1
DST PCBP4 SPATA22 DLK1 ARL2 ACP7 ZNF790 AVPI1 RBFOX1 CHRFAM7A TRPM3 EIF1 SKOR2 SLC17A6 ALDH3A1 DHRS9 ABCA6 TCAF2 TSKS CPB2 ANKRD53 BRINP2 RPL36A C6orf52 FGF8
PDE7B CTDSPL WNK4 FNDC8 NANOS3 COL19A1 CHIT1 VCX AIPL1 TAF4 TBC1D32 PXT1 MEPCE VIRMA SERPINB8 SLC15A5 OVCH1 SH3TC1 MT2A PVALEF PTPN1 AKR7L HPSE2 ADAM11 NACA2
OR9H1 SLC25A45 DRC7 MGAM2 ASAH2 ZNF276 PDE1B SIX1 SH2D4B RPL13A RRP15 CLEC19A KRT40 GGTA1 MZB1 BHMT2 RPS28 MLKL SPATA16 C19orf84 CD8A SPOCK2 LRATD2 ABCC9 KASH5
PEAR1 LRRC36 APH1A CASC3 ARHGAP20 ASB2 NXPH4 FGF7 GTSF1 POTEF TEKTIP1 MUSTN1 LRRD1 ETF1 TBC1D1 GPR87 AKR1D1 ARMCX5-GPRASP2 ZMYND12 RPL41 TRIM15 AZIN2 CCDC32 SLC34A2 RPS12
TEFM MEP1A NIBAN3 GOLGA8T GPR61 AGAP2 PRR35 CGB7 ARSL NXPE1 MAP6D1 CORO6 RALGPS1 GPR83 BTBD16 PTGDR GRID2 SAMD11 C19orf67 GLS SELPLG QRICH2 SLC25A31 GPR146 IQCC
SLC9C2 GLYATL3 SHOX2 MUC20 VCX3A TMPRSS13 TMEM151A CA7 LARGE1 TM4SF19
